# CPC016 SKB 24H-su 5416-10.0

Organism: Homo sapiens
Source: Enrichr library LINCS L1000 Chem Pert
Set type: genes differentially expressed after treatment with a drug or compound
Resource: https://clue.io/

Up-regulated or higher (64):
- HNRNPL (heterogeneous nuclear ribonucleoprotein L)
- RRN3 (RNA polymerase I transcription factor RRN3)
- HMGA2 (high mobility group AT-hook 2)
- PHC1 (polyhomeotic homolog 1)
- PPFIBP2 (PPFIB scaffold protein 2)
- AHCYL2 (adenosylhomocysteinase like 2)
- NFIB (nuclear factor I B)
- MAP4K5 (mitogen-activated protein kinase kinase kinase kinase 5)
- TAF6 (TATA-box binding protein associated factor 6)
- HOOK2 (hook microtubule tethering protein 2)
- PLXDC1 (plexin domain containing 1)
- ERG28 (ergosterol biosynthesis 28 homolog)
- PLXNB2 (plexin B2)
- KHDRBS3 (KH RNA binding domain containing, signal transduction associated 3)
- NUBP2 (NUBP iron-sulfur cluster assembly factor 2, cytosolic)
- SSTR3 (somatostatin receptor 3)
- GJD2 (gap junction protein delta 2)
- HUNK (hormonally up-regulated Neu-associated kinase)
- DHRS12 (dehydrogenase/reductase 12)
- CTRB2 (chymotrypsinogen B2)
- ADRA1A (adrenoceptor alpha 1A)
- RASGRP2 (RAS guanyl releasing protein 2)
- LDHC (lactate dehydrogenase C)
- AMDHD2 (amidohydrolase domain containing 2)
- IL27RA (interleukin 27 receptor subunit alpha)
- BNC2 (basonuclin zinc finger protein 2)
- PPP1R13L (protein phosphatase 1 regulatory subunit 13 like)
- LOXL1 (lysyl oxidase like 1)
- CYSLTR2 (cysteinyl leukotriene receptor 2)
- WNT7A (Wnt family member 7A)
- AKAP13 (A-kinase anchoring protein 13)
- GNA15 (G protein subunit alpha 15)
- EID1 (EP300 interacting inhibitor of differentiation 1)
- CASP6 (caspase 6)
- TMEM267 (transmembrane protein 267)
- MRPL15 (mitochondrial ribosomal protein L15)
- PPIA (peptidylprolyl isomerase A)
- COMT (catechol-O-methyltransferase)
- IL16 (interleukin 16)
- ADCY1 (adenylate cyclase 1)
- ASAP2 (ArfGAP with SH3 domain, ankyrin repeat and PH domain 2)
- ADAM11 (ADAM metallopeptidase domain 11)
- C6orf62 (chromosome 6 open reading frame 62)
- IFNA14 (interferon alpha 14)
- COCH (cochlin)
- IL17RC (interleukin 17 receptor C)
- MFNG (MFNG O-fucosylpeptide 3-beta-N-acetylglucosaminyltransferase)
- NQO2 (N-ribosyldihydronicotinamide:quinone dehydrogenase 2)
- PPP1R14B (protein phosphatase 1 regulatory inhibitor subunit 14B)
- DEFB1 (defensin beta 1)
- NPR2 (natriuretic peptide receptor 2)
- PRY (PTPN13 like Y-linked)
- CFLAR (CASP8 and FADD like apoptosis regulator)
- FASTKD1 (FASTK mitochondrial RNA regulator 1)
- BBS4 (Bardet-Biedl syndrome 4)
- RTN3 (reticulon 3)
- NOX4 (NADPH oxidase 4)
- WSB2 (WD repeat and SOCS box containing 2)
- KAT7 (lysine acetyltransferase 7)
- INHBE (inhibin subunit beta E)
- AOAH (acyloxyacyl hydrolase)
- ABCE1 (ATP binding cassette subfamily E member 1)
- ETHE1 (ETHE1 persulfide dioxygenase)
- GTF3A (general transcription factor IIIA)

Down-regulated or lower (37):
- COPS7B (COP9 signalosome subunit 7B)
- TESK1 (testis associated actin remodelling kinase 1)
- SSBP2 (single stranded DNA binding protein 2)
- RFX5 (regulatory factor X5)
- TIMM17B (translocase of inner mitochondrial membrane 17B)
- MAPKBP1 (mitogen-activated protein kinase binding protein 1)
- EIF4E2 (eukaryotic translation initiation factor 4E family member 2)
- PLEKHH3 (pleckstrin homology, MyTH4 and FERM domain containing H3)
- BLVRA (biliverdin reductase A)
- COL4A3 (collagen type IV alpha 3 chain)
- AP3D1 (adaptor related protein complex 3 subunit delta 1)
- ARL6IP1 (ARL6 interacting reticulophagy regulator 1)
- DOCK6 (dedicator of cytokinesis 6)
- FLNA (filamin A)
- ATRX (ATRX chromatin remodeler)
- ATOX1 (antioxidant 1 copper chaperone)
- ATP6V0A1 (ATPase H+ transporting V0 subunit a1)
- DNAJC4 (DnaJ heat shock protein family (Hsp40) member C4)
- CDC42EP4 (CDC42 effector protein 4)
- C2CD2 (C2 calcium dependent domain containing 2)
- CHRNB1 (cholinergic receptor nicotinic beta 1 subunit)
- AQP7 (aquaporin 7)
- KRT5 (keratin 5)
- NOP14-AS1 (NOP14 antisense RNA 1)
- HNRNPH2 (heterogeneous nuclear ribonucleoprotein H2)
- FNDC3B (fibronectin type III domain containing 3B)
- B4GALT4 (beta-1,4-galactosyltransferase 4)
- ABCC5 (ATP binding cassette subfamily C member 5)
- DPYD (dihydropyrimidine dehydrogenase)
- DHRS2 (dehydrogenase/reductase 2)
- CLDN7 (claudin 7)
- COMMD8 (COMM domain containing 8)
- AGL (amylo-alpha-1,6-glucosidase and 4-alpha-glucanotransferase)
- BUB1 (BUB1 mitotic checkpoint serine/threonine kinase)
- COLGALT2 (collagen beta(1-O)galactosyltransferase 2)
- IMPDH1 (inosine monophosphate dehydrogenase 1)
- PLK1 (polo like kinase 1)
